Set: BCL3
Species: Homo sapiens
Database: Harmonizome dataset LINCS L1000 CMAP CRISPR Knockout Consensus Signatures
Description: B-cell CLL/lymphoma 3. This gene is a proto-oncogene candidate. It is identified by its translocation into the immunoglobulin alpha-locus in some cases of B-cell leukemia. The protein encoded by this gene contains seven ankyrin repeats, which are most closely related to those found in I kappa B proteins. This protein functions as a transcriptional co-activator that activates through its association with NF-kappa B homodimers. The expression of this gene can be induced by NF-kappa B, which forms a part of the autoregulatory loop that controls the nuclear residence of p50 NF-kappa B. [provided by RefSeq, Jul 2008] (NCBI Entrez Gene Database, 602)
Link: https://ncbi.nlm.nih.gov/gene/602
Set type: gene perturbation
Association: gene-gene associations by differential expression of gene A following perturbation of gene B
Measurement: gene expression by L1000 assay

Increased expression (250):
CA2, MAP7, PRDX2, CRIP2, SPRED2, RPA3, SELENOT, TNC, SCD, GET1, SLC39A6, HOXC6, ANKRD10, SLC20A1, TMEM126B, SDC2, FCER1A, ASPH, SRSF1, CGRRF1, PCLAF, CXCL9, TBC1D9B, HACD3, FASN,
TRAM1, MS4A6A, PHACTR2, RSL24D1, ID2, RAB20, ITGB3BP, LSM5, IMPA2, GNAO1, NRGN, POLE2, LGR4, CKS2, TMEM70, ITGAE, KIF14, CTSZ, CCR2, AKR1C3, CST3, RXRA, SPTSSA, CPVL, CILP,
TMT1A, SRSF10, GLUL, HSPA14, PSMA3, OIP5, TBC1D9, FGL2, PBK, RWDD1, SC5D, DSE, IL6ST, CDC42, SLC38A1, LST1, HMGB1, TSPAN6, AGPAT5, ANXA5, NNMT, PRKRA, SHMT1, CHI3L1, PLAAT3,
PEX3, TFDP1, SREBF1, CDKN3, S100A4, MRPL42, CRLF1, MAD2L1, NPRL2, NHERF1, RNF130, EMP3, INSIG1, IRX5, NDUFB6, RAPSN, HOXB6, H1-0, CSK, GTF2A2, IGF2BP3, PTGER3, PIN1, DCPH1, YME1L1,
RCHY1, PRKAR2B, RPS4Y1, ACAT2, FKBP5, PLOD2, ALG5, CD99, UBE2S, ATF1, PRC1, CCNE2, MTA1, VBP1, PPA2, RAB4A, SRSF7, CREBZF, SLC37A4, NOTCH2, CRLF3, XPO7, RAD51C, CDC20, SYNE3,
SFRP4, LSM3, ZBTB18, SUMO3, NPM3, MDFIC, TXNDC9, SEPTIN10, DCXR, KCNE4, PSMC3, COMMD10, RRS1, GGH, EEF1E1, SLC27A2, THAP11, PLIN1, TNS3, CCL19, GAMT, IRF8, SNRPG, LGALS1, TXNIP,
E2F8, PPP1R1A, MRPS30, NSMF, DLGAP5, SNRPB, HMGB3, TM7SF2, CLEC10A, ENY2, CDKN1C, HS3ST1, HEBP2, CRK, GPN3, TPRKB, ATAD2, LRP8, LTBP2, CENPX, NINJ2, MED28, SLC9D1, COQ2, PFKL,
ATP5MG, PLEKHF2, MACROH2A1, GLA, CLDND1, ABCB6, APOA1, GTPBP8, ACTB, HSD11B1, FADS1, PAFAH1B3, ALDOA, NNT, AP1S1, RAB25, MELK, APOA2, AP1S2, GCHFR, MOCS2, GUSBP3, SPC25, POP7, METTL5,
FANCI, CPB1, CD164, LYZ, CCDC92, BEX1, ZNF207, RCN2, CCNA2, SNX7, PTS, LMNB2, GPC1, TMX1, PSD3, CD9, GDE1, TMEM14A, BCL7B, H2AX, PRKCB, TMEM38B, TOX3, MGAT4B, MAN1A2,
HNRNPF, GINS2, DLG1, YIPF5, AKR1C1, DHFR, HELLS, ESR1, ECHDC1, MAP2K1, MRPS28, LOXL1, LDOC1, COL10A1, CEP43, RABL6, ZNF124, RHOA, LEPR, NBPF10, HIP1, APIP, UBL4A, PPARG, PSMA2

Decreased expression (250):
IFI27, SERPINB2, S100P, LCN2, TCTA, PRAME, KRT15, ATF3, HSPA1A, DLK1, KRT5, GABRP, IFIT1, KRT14, FXYD3, KLK10, CRABP1, KRT6A, SLPI, ASS1, USP18, MMP7, PDZK1IP1, MX1, LGALS3BP,
LAMP3, DKK1, KLK11, GPRC5A, IFI6, TUBB2A, IKBKE, JCHAIN, PLEKHA5, PAPSS2, GALC, AKAP12, COG7, AHNAK2, RRAGD, KRT13, H2BC5, CXCL1, FCGBP, SRPX, HERC6, TARP, SCGB2A1, IFIT3, CCN2,
IL1RN, KCNJ16, S100A7, GOLGA8H, CAPN3, CD69, XIC, PARP12, ROBO1, IFI44, TCN1, PI3, AQP3, CCL20, STAB1, PKP1, TACSTD2, PCOLCE2, CD93, TNFSF10, DAXX, TIPARP, IFI35, HSPB1, EGFL6,
VWF, NEDD9, HMGCS1, IFI44L, ISG20, PTHLH, WARS1, AKR1B10, TUBB2B, TOX, IFIH1, GPR137B, RELB, BAMBI, PITX3, H2AC6, CYP4B1, S100A9, SCGB1D2, FOSL2, NLRP2, TFPI2, ANXA1, TNFAIP3, PNMA2,
CKAP4, HEY1, CST7, SULT1C2, DDX60, SP100, OXTR, CSTA, GSDMB, PEG10, VEGFA, GABARAPL1, OAS2, PACSIN2, BTN3A3, SAMD9, CSRP2, PPP1R15A, MYBPC1, HSPA2, IFIT2, DNAJB1, COL6A3, NBR1, GBA1LP,
CTSA, GSDME, CLTB, RNF167, JAG1, OASL, SYNM, ABHD4, SRD5A1, WDR45, KRT6B, KRT16, MMP19, MUC5B, GRN, SAT1, IGLL1, WT1, MBNL2, JARID2, LTF, INPP4B, A2M, KLHL24, OLFM4,
TAPBP, MYO1C, CXCL8, HSP90B2P, LAMC2, ALOX5AP, CXCL5, TRIM29, ECM1, SLC18A1, RRAS, IL1B, PTPRK, WFDC1, TYRP1, IRF6, RGS1, TLE4, QPCT, MAF, OPTN, AKT3, MT1X, CRYAB, SCGB2A2,
PRSS21, KLF4, RTP4, GADD45A, SP110, SELE, ISG15, MSMB, LCK, CRYBG1, GPRC5B, QPRT, UBE2L6, MIA, TIE1, RSAD2, PODXL, MTUS1, DIPK1A, RGCC, GOLGB1, LPAR6, CDKN1A, INAVA, H1-2,
MX2, KRT17, C5AR1, HSPA6, DNAJB2, SCGB1A1, TARBP1, ASCC2, KLF2, IFI16, BCL2A1, FOSB, CHST15, MARCKSL1, RCAN1, CFB, OGN, DNMBP, CRABP2, SCEL, DDIT3, IRF9, PRKCA, RALA, MID1,
CRELD2, MED22, PDLIM1, IGF1R, TRAF3IP2, MICAL1, CLCA2, LAMA2, NT5E, RAB5B, EPB41L3, S100A12, UXT, SIK1, PRUNE2, NES, DSP, ALDH5A1, HSPH1, COPG1, THBS3, FAM171A1, LYPD3, BHLHE41, IL1A
